# BMI1 KO mouse GSE30852 sample 3074

Organism: Mus musculus
Source: Enrichr library Gene Perturbations from GEO
Set type: genes differentially expressed after knockdown, knockout, mutation or overexpression of the named gene
Resource: http://www.ncbi.nlm.nih.gov/geo/

Up-regulated or higher (297):
Hsph1 Cd83 Smc4 Nr4a3 Tek Vps37b H2-Aa Pcna B2m S1pr4 Cd79a Ctla2a Dynlrb1 Nap1l1 Ccl5 Rps13 Tnfaip3 Ear3 Zfand2a H2-DMb2 Pxdc1 Ms4a1 Rpl27a Rps5 Rpl36al
Rpl6 Hmgn2-ps1 Trim25 Il2rb Rpl37a Igkv6-15 Ear1 Snrpg Tob2 Rps15 LOC433053 GM20253 Cst3 Gdpd3 Rpl38 Phgdh Nkg7 Gimap8 Srsf5 Rps24 Tnfrsf13c H2-Q7 Hspa8 Gzmb Itgb2
Ptges3 Npm1 Eef1g Cd69 Ccl21a Perp Rasgef1b Stap1 D630039A03Rik Rpl17-ps10 Tubb5 Hsp90b1 H2-T23 Mcoln3 Hsp90ab1 Irf8 Ccl3 Chordc1 Cyp2f2 Trf Lpl 3830403N18Rik Hnrnph3 Rpl26 Dnajc9
Serpinh1 Rps18-ps6 Lrrfip1 Bpifa1 H2bc4 Cbfb Rps15a AI790276 Fau Eif4a2 Acaa1b Rps3a1 Ikzf3 Rps11 Itgax LOC381765 Gpbp1 Rpl10 Nabp1 Aplnr Rpl11 Mpeg1 AI504432 Igkv6-23 Mertk
Thbd Gimap6 Ddx17 Septin9 Ddx5 Naca Magt1 LOC100048552 Magoh Gas5 Spn Rel SIGLEC5 LOC100044627 Atp6v0d2 Klra3 Ndufa1 Gpr171 Tmco1 Baz1a A130040M12Rik Jpt1 Rplp2 Spcs3 Axl
Manf Cd79b Slc6a2 Tgif1 S100g Wsb1 H2-Q6 Ncoa4-ps Ccr7 Cd3d Pou2af1 Gngt2 Rpl13 Sdf2 Snrpe Ccl22 Dock10 Pparg 2410006H16Rik Plek Niban1 H3f5 Mrc1 Clk1 H2-Eb1
Itgb7 AW112010 Jchain Marco Trav9d-3 Dnajb1 Rps7 Cacybp Hspd1 Abcg1 Cybb Ear12 Gmfg Dhrs3 Gm2a Gimap4 Frmd4a Krt19 Stk10 Serp1 H2bc13 Rpl28 Gm7536 Pltp Fabp1
Pla2g15 Arhgdib Cd9 C030046G05 Thy1 Ptprb Cd2 Mndal Klrg1 Anapc13 Rpl23 Ivns1abp Pde3b Hnrnpc Il18 Ywhah Ifrd1 Plet1 Mcemp1 Rpl7 Rpl13a Dusp5 Ccnl1 Fam107b Rps10
Cd53 Lcp1 Cct7 P2ry10 Creld2 Prdx2 Evl Nop10 Cytip Pnpla7 Hvcn1 Pdia4 Fpr1 Iglc2 Klra8 Dll1 Rpl35a Cct5 Eef1b2 Saraf Cav1 H2-Ab1 Cks2 Nr4a1 Dnaja1
Lyve1 Rpl39 Stk17b Tagap1 Il2rg Hspe1 Ets1 Cd48 2900001G08Rik Calr Mki67 Tlr2 H4c3 Ripply3 Gzma Stip1 Hspa5 Abracl Gvin1 AU020206 Rps21 Hck Tbx21 Hsp90aa1 Tma7
BC094435 Syngr2 Tmsb4x Rps29 Cyb561a3 Rplp1 Pdia3 Tspan13 Rpl22 Mast3 Ifng Rpl27 Chsy1 Ggta1 Klra18 Gm19579 Acp5 Ptprc Neurl3 Tnfsf13 Bhlhe40 Lsm5 Stmn1 Tmsb10 Ifi30
Ear2 Lsp1 Cd74 Anxa5 Rps8 Ubc Itgal Rplp0 Hexa Erp29 Rpl34 Cks1b Cox7a2l Paip2 Mien1 Gm19980 Rpl17-ps9 Kazald1 Gm5643 Supt4b Krt79 Ighv14-2

Down-regulated or lower (303):
1200016E24RIK, 3930401B19Rik, 4833410I11Rik, Abcd3, Ablim3, Ackr4, Acot7, Adamts15, Adh1, Aebp1, Ager, Anxa1, Apoe, Arg1, Arg2, Asah1, Asprv1, Atp6v1a, AY036118, Basp1, BC100530, Bgn, Bmp5, Bnip3, Bpgm,
C1qb, C1qc, C1rb, C1s1, C2, C3, C4b, Calml4, Camp, Cbr2, Cbx6, Ccl6, Ccn2, Cd14, Cd177, Cd200, Cd24a, Cd300lf, Cd34, Cdc42bpg, Cdkn1c, Cdo1, Cebpd, Cfh, Chchd10,
Chi3l1, Chia1, Chlsn, Cirbp, Ckap4, Clec4d, Clu, Cog7, Col1a1, Col1a2, Col3a1, Col4a1, Col6a1, Col6a2, Copg2os2, Cp, Crip1, Cry2, Ctdsp2, Ctsd, Ctsh, Ctsl, Cul4a, Cxcl1, Cxcl12,
Cxcl15, Cxcl17, Cxcr2, Cyb5r3, Cyp2a5, Dbi, Dcn, Ddit4, Dpep1, Dpt, Dram1, Drc12, Dusp1, Ecm1, Ednrb, Egr1, Eln, Elovl1, Emp3, Erln, Etv5, F13a1, F2r, Fabp5, Fasn,
Fdx1, Fhl1, Flot1, Fmo2, Fn1, Fos, Fosb, Fstl1, Gask1b, Gclc, Gcsh, Gja1, Glrx, GM19831, Gm3579, GM3601, Gm4076, Gpc3, Gpx3, Grina, Grn, Gsn, Gsta4, Gsr, H6pd,
Hadh, Hba-a2, Hbb-b1, Higd1c, Hmgcs1, Hp, Hsd11b1, Idi1, Ier3, Ifitm1, Ifitm2, Ifitm3, Ifitm6, Igf2, Igfbp4, Igfbp5, Igfbp7, Igkv8-30, Igsf6, Il1b, IL1F9, Il33, Il6, Insig1, Kank2,
Kcne4, Kcnj8, Kctd10, Lamb3, Lamc1, Lamc3, Lamp2, Larp1, Lbh, Lcn2, Ldha, Lgals1, LHFP, Lilrb4a, Limch1, LOC630855, Loxl1, Lratd2, Lrg1, Lss, Ltf, Ly6c1, Lypd2, Lyz1, Lyz2,
Mamdc2, Marcks, Mest, Mfap4, Mfge8, Mgp, Mlc1, Mmp12, Mmp19, Mmp2, Mmp9, Msr1, Msrb3, Muc1, Mvp, Mxra7, Mydgf, Myh7, Myl9, Mylk, Myo1h, Ndrg2, Nedd4, Ngp, Niban2,
Nkx2-2, Nnmt, Nrn1, Nupr1, Olfml3, Id3, P4hb, Pak4, Pam, Pbld2, Pdpn, Pf4, Pgam1, Pgd, Pigr, Pink1, Pkm, Pla2g7, Plac9, Plpp3, Pls3, Pmvk, Ppic, Prdx5, Prelid3b,
Pkd2, Prmt8, Prx, Ptgs1, Ptms, Pmp22, Pxn, Tns1, Rab11fip5, Rab15, Rab31, Rbm3, Reg3g, Retnla, Rhou, Rnase4, Zfp36, Rnf149, S100a11, S100a4, S100a6, S100a8, S100a9, Saa3, Scd1,
Scgb3a1, Sdc4, Selenbp1, Serpina3n, Serpine2, Serping1, Sfrp2, Sftpa1, Sftpb, Sftpc, Sftpd, Sgk1, Spp1, Slc11a1, Slc12a2, Slc16a3, Slc26a4, Slc2a1, Slc39a1, Slc39a8, Slc43a3, Slc6a6, Smim1, Snx17, Snx7,
Acat2, Socs3, Sod3, Sparc, Sparcl1, Spon1, Sqle, Steap4, Stfa2l1, Stfa3, Tagln, Tax1bp3, Tgfbi, Tgfbr3, Thbs1, Timp2, Timp3, Tmem176a, Tmem176b, Tmem198b, Tpm2, Uqcc5, Vim, Vnn1, Wfdc17,
Wfdc2, Wfdc21, Zbtb42

Study: GSE30852
